Set: AF-01-FE42_10uM
Species: Homo sapiens
Database: Harmonizome dataset NIBR DRUG-seq U2OS MoA Box Gene Expression Profiles
Description: Dose=10uM, 5-ethoxy-N,N-dipropyl-3,4-dihydro-2H-thiochromen-3-amine, 5-HT1A Receptor Agonists targeting HTR1A (Novartis, 10336715)
Link: https://pubchem.ncbi.nlm.nih.gov/compound/10336715
Set type: drug perturbation
Association: gene-drug perturbation associations by differential expression of gene following drug perturbation
Measurement: gene expression by RNA-seq

Increased expression (11):
- RHOG (ras homolog family member G)
- TGM2 (transglutaminase 2)
- TIMP1 (TIMP metallopeptidase inhibitor 1)
- HRNR (hornerin)
- HDAC5 (histone deacetylase 5)
- CCN2 (cellular communication network factor 2)
- CTSB (cathepsin B)
- MYL2 (myosin light chain 2)
- EIF3C (eukaryotic translation initiation factor 3 subunit C)
- EPHA2 (EPH receptor A2)
- RNF145 (ring finger protein 145)

Decreased expression (23):
IDH1 SCD FDFT1 CLDN4 AP1M2 BMP5 GTF2H1 ERG28 XTBD1 DBI MED14 S100A10 ERP44 SH3D19 NUDCD1 PNPLA4 ARHGEF17 MSMO1 AFF4 ITFG2 NFKBIL1 JPT1 LMBR1
